Organism: Mus musculus (genes given as human orthologs)
Source: Harmonizome dataset RummaGEO Drug Perturbation Signatures
Set type: drug perturbation
Association: gene-drug perturbation associations by differential expression of gene following drug perturbation
Measurement: gene expression by RNA-seq

Increased expression (5):
- SPATA13 (spermatogenesis associated 13)
- SUPT16H (SPT16 homolog, facilitates chromatin remodeling subunit)
- THY1 (Thy-1 cell surface antigen)
- TRH (thyrotropin releasing hormone)
- ART4 (ADP-ribosyltransferase 4 (inactive) (Dombrock blood group))

Decreased expression (5):
- IL4R (interleukin 4 receptor)
- KIT (KIT proto-oncogene, receptor tyrosine kinase)
- SPMIP3 (sperm microtubule inner protein 3)
- SLC39A2 (solute carrier family 39 member 2)
- TMEM254 (transmembrane protein 254)

Gene list: GSE183323_1_v_2_caffeine_mouse
hippocampal neurons wildtype strain c57bl/6j sorted vs hippocampal neurons app transgenic strain c57bl/6j overexpressing human abeta4 42 caffeine sorted (RummaGEO, )
Study: GSE183323
Link: https://rummageo.com/term-search?q=GSE183323
